# epidermalgrowthfactor GSE57547 mcf7:176

Organism: Homo sapiens
Source: Enrichr library MCF7 Perturbations from GEO
Set type: genes differentially expressed in MCF7 cells after a perturbation
Resource: http://www.ncbi.nlm.nih.gov/geo/

Up-regulated or higher (296):
ACTB, ACTG1, ACTN4, ACTR3, ADRM1, ANXA2, AQP3, ARC, AREG, ARF4, ARHGAP12, ARL6IP1, ARPC5, ATF4, ATP1B1, ATP5F1B, AVPI1, AZIN1, BAG3, BAMBI, BASP1, BEX3, BHLHE40, BZW1, C19orf53,
CACNG4, CALM2, CAPNS1, CBX4, CCN1, CCND1, CCT2, CD164, CD81, CDK2AP1, CEBPB, CFL1, CHSY1, CIAO2B, CKS2, CLDN7, CORO1C, COX8A, CPEB2, CRABP2, CSDE1, CSRNP1, CSRP1, CXCR4, CYC1,
DBNDD1, DCAF6, DDX21, DDX5, DHX15, DKC1, DKK1, DNAJB1, DSCR8, DUSP1, DUSP4, DUSP5, EDN1, EEF1A1, EEF1A1P9, EEF1A2, EEIG2, EGR1, EGR2, EGR3, EGR4, EIF1, EIF4A1, EIF4A3, EIF4H,
ENO1, EPCAM, EPHA2, EPPK1, ERH, ERRFI1, ETF1, EZR, F2RL1, FLNA, FOS, FOSB, FOSL1, FTH1P5, G6PD, GADD45A, GAPDH, GDF15, GEM, GNB2, GNPNAT1, GOLPH3, GPR87, H2BC12L, H3-3B,
HIF1A, HMGB1, HMGN1, HNRNPAB, HNRNPK, HOMER1, HSP90AB1, ID1, IDI1, IER2, IER3, IER5, IER5L, ILF2, INHBB, INSIG1, IRF2BPL, IRX3, ITGB6, JUN, JUNB, JUND, JUP, KDELR1, KDM6B,
KLF10, KLF4, KLF6, KPNA2, KPNB1, KRT18, LAPTM4A, LASP1, LDLR, LIF, LOC100288985, LOC100505937, LONRF2, LRATD2, LRRC8A, LSR, LURAP1L, LUZP6, LYPD3, MAFF, MAFK, MAP1LC3B, MAP3K1, MAPK6, MAPRE1,
MARCKSL1, MCL1, MCM7, METRNL, MIF, MIR1244-3, MIR21, MIR22HG, MORF4L1, MRFAP1, MRPL49, MT-CO1, MT2A, MYADM, MYC, MYL12B, NAB2, NBPF11, NDEL1, NFIL3, NME1, NME7, NOL11, NPM1, NPTN,
NR4A1, NR4A2, NR4A3, NRAS, NRIP1, NXT1, ODC1, P4HB, PARD6B, PCBP1, PCNA, PDCD10, PEDS1, PFN1, PHF13, PHLDA1, PHLDA2, PIM3, PKM, PKMYT1, PLK2, PLOD3, PMEPA1, POLE3, PPIA,
PPIF, PPP1CA, PPP1R15B, PPP2R1A, PPP4C, PRDX1, PRICKLE2, PRKAR1A, PRKCSH, PRMT6, PSMD12, PTBP1, PTMAP5, PTP4A1, R3HDM4, RAB10, RAB25, RARS1, RASD1, RHOB, RND3, RNF139, RPL18AP3, RPL26, RPL7A,
RPLP0, RPS18, RPS2, S100A10, S100A11, S100A16, SCD, SDC4, SERTAD1, SF3B4, SFN, SIK1, SLC12A2, SLC1A5, SLC25A32, SLC25A5, SLC38A2, SLC39A6, SMIM15, SNRPB, SOWAHC, SPATA20, SPATA24, SPRED2, SRSF2,
SSNA1, STAU1, SYNGR2, TAF7, TAGLN2, TFAP2C, TFF1, TFRC, TIPARP, TLNRD1, TMEM14B, TMSB4X, TNFRSF12A, TNFRSF21, TOB1, TOP1, TRA2B, TRIB1, TRMT5, TSPAN13, TUBA1B, TUBA1C, TUBB, TUBB3, TUBB4B,
TUFT1, TXNDC5, UBC, UBL3, UGCG, UGDH, VCL, VMP1, WDR45B, WDR47, WEE1, YTHDF1, YWHAG, YWHAZ, ZDHHC20, ZFAND5, ZFP36, ZFP36L2, ZNF217, ZSWIM6, ZYX

Down-regulated or lower (304):
ABCA5 ACADVL AGR3 AMZ2 ANKRD36B ANP32B ANXA2P2 AP1G2 APEX1 APOD ARMCX6 ASS1 ATOSA ATOX1 ATP5ME ATP5MK ATP5PF ATP6V1F AUP1 B2M BACC1 BCAP31 BCAS2 BOD1 BOLA2
BPTF CABLES2 CCNG1 CCNL2 CCT4 CD63 CDC25B CDIPT CDK5RAP3 CEP95 CMBL CNPY2 COX6B1 COX6C COX7A2 COX7B COX7C CREG1 CS CTSA CUTA CYBC1 DAZAP1 DDX39B DENND10P1
DMTF1 DNAJC1 DSTN DYNC1I2 DYNC2I2 EDF1 EEF1B2 EEF1D EEF2 EFHD1 EIF3E EIF3H EIF3L ENOSF1 EOLA1 ERBB3 ERP29 EVL EXOC1 F8A1 FAM217B FAM50A FAU FDFT1 FTH1
FTX GABARAP GABARAPL2 GAS5 GLA GMNN GOLGA6L5P GTF2IP1 GUSB H2AZ1 H2BC12 H2BC5 H2BC8 H3P6 HACD3 HADHB HEATR6 HERC2P9 HILPDA HINT1 HNRNPA3 HOOK2 HSBP1 HSPA1A HSPA8
IFITM3 IFT20 INTS8 ISCU ITGAE ITM2B JTB KARS1 KHDC4 KIFC2 KLHDC2 LAMA5 LAP3 LDOC1 LETMD1 LLGL2 LOC100272216 LOC100507625 LOC399491 LOC645722 LOC728825 LSM1 LSM3 MCCC1 MDH2
MLPH MPLKIP MRPL36 MRPS21 MSMB MT-ATP6 MT-CO3 MUTYH MYO5C NACA NACA4P NADSYN1 NBPF1 NBPF12 NBPF14 NBPF15 NBPF9 NDUFA1 NDUFB10 NDUFB11 NDUFB5 NDUFB9 NDUFS5 NEAT1 NELFE
NFKBIA NICOL1 NME1-NME2 NME4 NOP53 NOP58 NPIPA1 NPIPB5 NSA2 NSMCE1 NSUN5P1 NSUN5P2 NUCB2 NUP43 OLA1 PABPC1L PABPC3 PAN3 PARK7 PCDHGA4 PDZD11 PFDN5 PGAM1 PGF PHIP
PI4KAP1 PIAS3 PIGP PILRB PKD1P1 PMS2P9 POP5 POP7 PPDPF PPIL3 PPT1 PRR11 PRXL2A PSMA1 PSMA7 PSMC5 PSMD14 PSME1 PSME2 PSRC1 PTPRK PTPRO PTTG1 PVT1 RAB13
RGL2 RMI2 RNF167 RPL11 RPL12 RPL13AP6 RPL14 RPL17 RPL21 RPL22 RPL23 RPL23A RPL24 RPL27 RPL3 RPL30 RPL31 RPL32 RPL34 RPL36A RPL36AL RPL38 RPL4 RPL7L1 RPL8
RPL9 RPLP0P6 RPN2 RPS13 RPS14P3 RPS16 RPS20 RPS23 RPS24 RPS25 RPS27 RPS29 RPS4X RPS5 RPS7 RPS8 RPS9 RRM1 RTRAF S100P SAC3D1 SAPCD2 SCUBE2 SDHA SDHAP1
SEC31A SGSM2 SH3BGRL SHISA5 SLC2A10 SLC35E2B SMG1P5 SNHG19 SNHG6 SNHG8 SNRPD2 SNRPG SPINT2 SRSF9 SSR4 ST6GALNAC2 STX16 SULF2 SULT1A4 SURF1 SYTL1 TALDO1 TATDN1 TBC1D3H TBCA
TCEAL3 TCEAL4 TFF3 THOC7 TIMMDC1 TIMP1 TMA7 TMEM106C TMSB10 TOMM7 TPBG TPD52L1 TPX2 TSTD1 TUBA1A TXNIP UBA52 UFC1 UQCRH VAMP8 WASH2P WASH3P WASHC2C WWP1 YPEL3
ZFAS1 ZNF292 ZNF721 ZNF91

Study: GSE57547
